# Docetaxel (Trihydrate)_Panc 03.27

Organism: Homo sapiens
Source: Harmonizome dataset Tahoe Therapeutics Tahoe 100M Perturbation Atlas
Set type: drug perturbation
Association: gene-drug perturbation associations by differential expression of gene following drug perturbation
Measurement: gene expression by RNA-seq

Docetaxel (Trihydrate) perturbation in Panc 03.27 cell line (Tahoe Therapeutics)

Increased expression (100):
- PTMA (prothymosin alpha)
- HSP90AB1 (heat shock protein 90 alpha family class B member 1)
- HSP90AA1 (heat shock protein 90 alpha family class A member 1)
- TMSB4X (thymosin beta 4 X-linked)
- CALR (calreticulin)
- HSP90B1 (heat shock protein 90 beta family member 1)
- RPS6 (ribosomal protein S6)
- RPS12 (ribosomal protein S12)
- G0S2 (G0/G1 switch 2)
- CALM2 (calmodulin 2)
- RPS27A (ribosomal protein S27a)
- NPM1 (nucleophosmin 1)
- IGFBP3 (insulin like growth factor binding protein 3)
- RPS3 (ribosomal protein S3)
- FUT8 (fucosyltransferase 8)
- HDGF (heparin binding growth factor)
- RPL37A (ribosomal protein L37a)
- OGA (O-GlcNAcase)
- GOLGA4 (golgin A4)
- SET (SET nuclear proto-oncogene)
- DNAJC5 (DnaJ heat shock protein family (Hsp40) member C5)
- KTN1 (kinectin 1)
- MKI67 (marker of proliferation Ki-67)
- DDIT4 (DNA damage inducible transcript 4)
- EIF3A (eukaryotic translation initiation factor 3 subunit A)
- MTAP (methylthioadenosine phosphorylase)
- XPO1 (exportin 1)
- PRRC2C (proline rich coiled-coil 2C)
- FMNL2 (formin like 2)
- CENPF (centromere protein F)
- HNRNPU (heterogeneous nuclear ribonucleoprotein U)
- MAP4K4 (mitogen-activated protein kinase kinase kinase kinase 4)
- TPM3 (tropomyosin 3)
- RBM25 (RNA binding motif protein 25)
- SPTBN1 (spectrin beta, non-erythrocytic 1)
- VIM (vimentin)
- SQSTM1 (sequestosome 1)
- RPS8 (ribosomal protein S8)
- TOP2A (DNA topoisomerase II alpha)
- NAP1L1 (nucleosome assembly protein 1 like 1)
- ANP32B (acidic nuclear phosphoprotein 32 family member B)
- TAF15 (TATA-box binding protein associated factor 15)
- SRRM2 (serine/arginine repetitive matrix 2)
- EIF5 (eukaryotic translation initiation factor 5)
- EEF1A1 (eukaryotic translation elongation factor 1 alpha 1)
- SLCO3A1 (solute carrier organic anion transporter family member 3A1)
- FLNA (filamin A)
- HUWE1 (HECT, UBA and WWE domain containing E3 ubiquitin protein ligase 1)
- KIF5B (kinesin family member 5B)
- HNRNPA2B1 (heterogeneous nuclear ribonucleoprotein A2/B1)
- RPL21 (ribosomal protein L21)
- SRPK1 (SRSF protein kinase 1)
- UBC (ubiquitin C)
- ANLN (anillin, actin binding protein)
- EIF4B (eukaryotic translation initiation factor 4B)
- NRIP1 (nuclear receptor interacting protein 1)
- RPS17 (ribosomal protein S17)
- SLTM (SAFB like transcription modulator)
- ELF2 (E74 like ETS transcription factor 2)
- KMT2E (lysine methyltransferase 2E (inactive))
- TPM4 (tropomyosin 4)
- SOX4 (SRY-box transcription factor 4)
- SPAG9 (sperm associated antigen 9)
- RPLP2 (ribosomal protein lateral stalk subunit P2)
- ZDHHC20 (zDHHC palmitoyltransferase 20)
- DSTN (destrin, actin depolymerizing factor)
- SPATS2L (spermatogenesis associated serine rich 2 like)
- ZC3H13 (zinc finger CCCH-type containing 13)
- SP100 (SP100 nuclear body protein)
- SLMAP (sarcolemma associated protein)
- PNISR (PNN interacting serine and arginine rich protein)
- TNIP1 (TNFAIP3 interacting protein 1)
- RPL12 (ribosomal protein L12)
- ATP1B1 (ATPase Na+/K+ transporting subunit beta 1)
- CKAP2 (cytoskeleton associated protein 2)
- PLAT (plasminogen activator, tissue type)
- CSDE1 (cold shock domain containing E1)
- ARGLU1 (arginine and glutamate rich 1)
- CAB39 (calcium binding protein 39)
- FOSL1 (FOS like 1, AP-1 transcription factor subunit)
- JARID2 (jumonji and AT-rich interaction domain containing 2)
- PDE8A (phosphodiesterase 8A)
- AKAP12 (A-kinase anchoring protein 12)
- MYL6 (myosin light chain 6)
- SRP54 (signal recognition particle 54)
- RBM3 (RNA binding motif protein 3)
- EIF5B (eukaryotic translation initiation factor 5B)
- PDS5B (PDS5 cohesin associated factor B)
- CTTN (cortactin)
- NCKAP1 (NCK associated protein 1)
- SF3B2 (splicing factor 3b subunit 2)
- TNFRSF10D (TNF receptor superfamily member 10d)
- BTG1 (BTG anti-proliferation factor 1)
- RAI1 (retinoic acid induced 1)
- EEF2 (eukaryotic translation elongation factor 2)
- ADM (adrenomedullin)
- FAM13A (family with sequence similarity 13 member A)
- RPN1 (ribophorin I)
- P4HA1 (prolyl 4-hydroxylase subunit alpha 1)
- DTNA (dystrobrevin alpha)

Decreased expression (100):
- GAPDH (glyceraldehyde-3-phosphate dehydrogenase)
- MT2A (metallothionein 2A)
- LDHA (lactate dehydrogenase A)
- HMGA1 (high mobility group AT-hook 1)
- GPRC5A (G protein-coupled receptor class C group 5 member A)
- B2M (beta-2-microglobulin)
- EGR1 (early growth response 1)
- EMP1 (epithelial membrane protein 1)
- IL1RAP (interleukin 1 receptor accessory protein)
- LMO7 (LIM domain 7)
- TGM2 (transglutaminase 2)
- RPL35A (ribosomal protein L35a)
- TNFRSF21 (TNF receptor superfamily member 21)
- LAMA4 (laminin subunit alpha 4)
- KRT19 (keratin 19)
- RASAL2 (RAS protein activator like 2)
- LOC112694756 (uncharaterized LOC112694756)
- MYO1E (myosin IE)
- POTEF (POTE ankyrin domain family member F)
- ZSWIM6 (zinc finger SWIM-type containing 6)
- ANXA2 (annexin A2)
- WWC1 (WW and C2 domain containing 1)
- VMP1 (vacuole membrane protein 1)
- TJP1 (tight junction protein 1)
- MYOF (myoferlin)
- VCL (vinculin)
- LOC102724023 (glutamine amidotransferase class 1 domain containing 3B)
- OSMR (oncostatin M receptor)
- NDRG1 (N-myc downstream regulated 1)
- INTS6 (integrator complex subunit 6)
- PHLDB2 (pleckstrin homology like domain family B member 2)
- PLSCR1 (phospholipid scramblase 1)
- DCBLD2 (discoidin, CUB and LCCL domain containing 2)
- ACTN4 (actinin alpha 4)
- PICALM (phosphatidylinositol binding clathrin assembly protein)
- PABPC1 (poly(A) binding protein cytoplasmic 1)
- BCAR3 (BCAR3 adaptor protein, NSP family member)
- SMURF2 (SMAD specific E3 ubiquitin protein ligase 2)
- NCEH1 (neutral cholesterol ester hydrolase 1)
- RPLP1 (ribosomal protein lateral stalk subunit P1)
- FAM3C (FAM3 metabolism regulating signaling molecule C)
- ERBIN (erbb2 interacting protein)
- EPS8 (EGFR pathway substrate 8, signaling adaptor)
- HIVEP2 (HIVEP zinc finger 2)
- AHNAK (AHNAK nucleoprotein)
- PDLIM5 (PDZ and LIM domain 5)
- ABTB2 (ankyrin repeat and BTB domain containing 2)
- ERO1A (endoplasmic reticulum oxidoreductase 1 alpha)
- EZR (ezrin)
- LAMB3 (laminin subunit beta 3)
- MUC4 (mucin 4, cell surface associated)
- LATS2 (large tumor suppressor kinase 2)
- NEDD4L (NEDD4 like E3 ubiquitin protein ligase)
- ITGA3 (integrin subunit alpha 3)
- UBE2H (ubiquitin conjugating enzyme E2 H)
- LPP (LIM domain containing preferred translocation partner in lipoma)
- SMAD3 (SMAD family member 3)
- SMYD3 (SET and MYND domain containing 3)
- DIAPH1 (diaphanous related formin 1)
- ZFAND3 (zinc finger AN1-type containing 3)
- ACTG1 (actin gamma 1)
- ETV6 (ETS variant transcription factor 6)
- SLC38A2 (solute carrier family 38 member 2)
- BCL2L1 (BCL2 like 1)
- PGK1 (phosphoglycerate kinase 1)
- RPS13 (ribosomal protein S13)
- HERC4 (HECT and RLD domain containing E3 ubiquitin protein ligase 4)
- EFNA5 (ephrin A5)
- EGFR (epidermal growth factor receptor)
- DLC1 (DLC1 Rho GTPase activating protein)
- AREG (amphiregulin)
- ETS1 (ETS proto-oncogene 1, transcription factor)
- TXNIP (thioredoxin interacting protein)
- NT5C2 (5'-nucleotidase, cytosolic II)
- DSG2 (desmoglein 2)
- SEPTIN9 (septin 9)
- TAPBP (TAP binding protein)
- ADGRG6 (adhesion G protein-coupled receptor G6)
- CD59 (CD59 molecule (CD59 blood group))
- IFITM1 (interferon induced transmembrane protein 1)
- SLC25A36 (solute carrier family 25 member 36)
- N4BP2L2 (NEDD4 binding protein 2 like 2)
- EXT1 (exostosin glycosyltransferase 1)
- RHPN2 (rhophilin Rho GTPase binding protein 2)
- FAM107B (family with sequence similarity 107 member B)
- TGFA (transforming growth factor alpha)
- RAB7A (RAB7A, member RAS oncogene family)
- HNRNPC (heterogeneous nuclear ribonucleoprotein C)
- DDX5 (DEAD-box helicase 5)
- PLPP6 (phospholipid phosphatase 6)
- PPARD (peroxisome proliferator activated receptor delta)
- FNDC3B (fibronectin type III domain containing 3B)
- MBNL1 (muscleblind like splicing regulator 1)
- ZNF644 (zinc finger protein 644)
- DSCAM (DS cell adhesion molecule)
- ZBTB20 (zinc finger and BTB domain containing 20)
- SDC4 (syndecan 4)
- RCOR1 (REST corepressor 1)
- HLA-E (major histocompatibility complex, class I, E)
- ANKRD33B (ankyrin repeat domain 33B)
